AA-28-PM33_1uM
Homo sapiens, Harmonizome dataset NIBR DRUG-seq U2OS MoA Box Gene Expression Profiles

Dose=1uM, Cromolyn, Mediator Release Inhibitors targeting S100P (Novartis, 2882)

Link: https://pubchem.ncbi.nlm.nih.gov/compound/2882
Set type: drug perturbation
Association: gene-drug perturbation associations by differential expression of gene following drug perturbation
Measurement: gene expression by RNA-seq

Increased expression (15):
- RHOG (ras homolog family member G)
- MYL6 (myosin light chain 6)
- GAPDH (glyceraldehyde-3-phosphate dehydrogenase)
- CDC20 (cell division cycle 20)
- SNRPB (small nuclear ribonucleoprotein polypeptides B and B1)
- KRT81 (keratin 81)
- HHATL (hedgehog acyltransferase like)
- TRMT112 (tRNA methyltransferase activator subunit 11-2)
- PPDPF (pancreatic progenitor cell differentiation and proliferation factor)
- S100A11 (S100 calcium binding protein A11)
- M6PR (mannose-6-phosphate receptor, cation dependent)
- AP2S1 (adaptor related protein complex 2 subunit sigma 1)
- EIF5AL1 (eukaryotic translation initiation factor 5A like 1)
- HSPB1 (heat shock protein family B (small) member 1)
- RBM38 (RNA binding motif protein 38)

Decreased expression (22):
DNAJC19, RPS4X, RPS12, EIF3B, HUWE1, EIF4G2, RPS20, SLC25A21, ARL6IP1, RPL9, TPM1, PAPOLA, NFKBIA, EPHB6, MAGEA3, RAD21, RPS23, UFC1, SRSF8, RALA, EIF3L, GLO1
